Set: PTEN KD human GSE7562 sample 127
Species: Homo sapiens
Database: Enrichr library Gene Perturbations from GEO
Study: GSE7562
Set type: genes differentially expressed after knockdown, knockout, mutation or overexpression of the named gene
Resource: http://www.ncbi.nlm.nih.gov/geo/

Up-regulated or higher (431):
G0S2, CMSS1, MT-CO3, HNRNPH1, MRPL32, TMEM14A, HNRNPA3, DDIT4, UBE2E3, HMGN3, ACTL6A, MYOF, IARS1, ARF4, OAT, EEF2, ACADM, NBPF10, CD63, CIAO2A, MTHFD1, MYO1B, PPP1CB, IER5, TUBB3,
SRSF11, ILF2, NBPF9, SUMF2, ENOPH1, IPO7, PRTFDC1, ITGA2, EIF2A, RAB10, TVP23B, DYNLT1, SUMO1, TAGLN2, TSPAN13, MMADHC, WDR3, RND3, F8A1, PFKFB3, MARCKSL1, DYNC1I2, SRP14, MRPS30, MALAT1,
PNMA1, KTN1, CHAC2, KPNB1, DPM1, EFR3A, TM9SF2, NARS1, SEC61B, CAPZA1, HNRNPA1L2, PLS3, RNF11, SNRPB2, TMBIM6, RPF2, UBQLN2, NBPF11, PDIA6, TNFRSF1A, RPS9, PALM2AKAP2, SNRPE, TXN, HAT1,
LRATD2, RAP1B, TGFBI, HPGD, MRPL33, DNMT1, UQCRB, SMS, DDX21, BZW2, NDC1, MAL2, RPS14P3, DDB1, ARLN, HNRNPK, MORF4, TBK1, AMD1, ZFAND1, KRT10, LYPLA1, CAV2, CKS2, DDOST,
NIP7, ERRFI1, EEF1D, ACTN4, F2RL1, SRSF9, NUP35, ACTR3, GAR1, STAG2, TRIM28, AUP1, S100A16, SNHG1, EIF2S3, DDX5, SH3BGRL3, XPOT, HNRNPA0, EIF4G2, MT-ND4, SETP4, OSTC, IFRD1, CDK2AP1,
GMNN, RPS13, SET, MIR1244-3, AP3S1, CNIH1, NUCLEOLIN, HS6ST2, RPA3, EMG1, DSG2, PTMAP5, SPIN4, GTF2H2, BAZ1A, ATP6V1C1, RNF138, RPS25, GNG5, SDC4, CFL2, ANXA5, HMGB3, TUBB6, HNRNPA2B1,
OLFM4, GARS1, SNRPB, ZWINT, CAV1, PIGY, RPL11, THAP12, KPNA4, HSPE1, ETS1, FNBP1L, LAMC2, SPRR1B, OAZ1, LSM1, EIF3L, NPTN, ARL6IP5, CCT6A, COXFA4, UBE2C, TMEM167A, CALM2, TIMCC,
DANCR, TMEM258, EIF1AX, MGAT4B, CD164, BAG3, LOC728825, ABCE1, S100A2, INTS13, DNAJA1, NOP58, SNHG8, TPD52, FTH1P5, ARL14, CYCS, NDUFB9, TCERG1, ELK3, GGCT, TMSB4X, HMGB2, SERBP1, EIF6,
USP1, TCEAL9, EIF3M, GINS1, TCEAL4, VBP1, PLS1, C1QBP, LANCL2, LSM5, MRFAP1, CXCL5, PGAM1, CPOX, MSN, HIF1A, H2BC12, MAD2L1, TMEM69, PPIB, NDUFS6, RAB1A, COXFA4L3, ZMPSTE24, EIF4A2,
SKP1, EBNA1BP2, YWHAZ, DNAJA2, DEK, YWHAG, SYNCRIP, FABP5, TMEM123, ITGAV, EPCAM, PSMG1, GMFB, CDC37, SF3B5, MFSD1, WBP11, COX7A2, DHX15, IFRD2, NAA50, ERH, CCNB1, PLP2, KHDC4,
FTL, TSR1, DNAJB11, CRYZ, TMX1, GPAT3, PDCD10, PSAP, GTF3C6, MICU2, C19orf33, ATP5PF, PTDSS1, KDELR2, YWHAQ, KRT6A, ABRACL, S100P, MAGOH, ATP5ME, RAD51AP1, JCAD, B2M, NDUFB5, SELENOF,
EPS8, S100A11, NEDD8, SERINC1, ITGA6, RRS1, VIM, HSPA1A, TNFRSF12A, GCSHP5, SNRPD1, SCOC, FLNA, CMPK1, DSC2, RTN4, RABGGTB, HNRNPDL, RNF149, C19orf53, HTATSF1, MLF2, YWHAE, AMZ2, BMI1,
NORAD, KPNA2, PRMT6, MRPL36, F3, CNBP, PPIF, DEGS1, RPIA, UBA2, NBPF15, PRDX4, ELOC, HSP90AB1, GTF2IP1, ASPH, GSTP1, CDH1, IGFBP3, AREG, SCP2, RAD23B, CBX3, MAGT1, DCAF6,
EIF4H, PRNP, DSTN, SLC6A14, TIPARP, SRP9, OS9, ZNG1F, ANXA3, TMA7, USP14, TSPAN31, NOC3L, DDX3X, HNRNPUL2-BSCL2, MT1HL1, ISOC1, TBCA, PPP2CB, MT-ND6, ID3, AMIGO2, ATP5MK, MRPS28, DYNLL1,
CETN2, PPT1, ARL6IP1, YWHAB, UBA3, EREG, RPL26, CHD1, YARS2, LOC654342, GANAB, ATP6V0D1, ANLN, ARRDC3, EIF3E, UNG, MRPL3, TAF1D, ANXA2P2, PGRMC1, RPL39, DARS1, XAGE1B, GNG10, METAP1,
FRG1, PSMA4, SF3B6, LAMB3, LAMTOR1, ZC3HAV1L, BZW1, NDUFAB1, PLOD2, COPS5, ATP5F1E, ZNF146, ZRANB2, TAF7, OLA1, LRP11, RACGAP1, LOC100129361, TAX1BP3, APEX1, RFK, H2AZ1, MT-ND2, IER2, COMMD8,
TXNDC12, CTNNAL1, NRIP1, GNS, CS, CCN1, SAT1, GJA1, GOLPH3, SNRPF, DDX1, NCKAP1, ITM2B, CSDE1, MDH2, SMNDC1, DNTTIP2, NIPSNAP2, UHRF1, KLF10, BTG3, NFKBIZ, PKIB, PPIL1, MORF4L1,
VDAC3, RARS1, SH3KBP1, IRAK1, HLA-A, SPCS1

Down-regulated or lower (169):
ACTB, ACTG1, AKR1B1, AKR1C3, ANXA2, ANXA4, ARF1, ASS1, ATP5PB, ATP6V1F, BCAP31, CALB1, CCL20, CDH3, CHCHD2, CHI3L2, CIAO2B, CLDN12, CRABP2, CXCL1, CXCL3, CXCL8, DBI, DDX47, DEFB4A,
EEF1A1, EEF1A1P9, EEF1G, EIF2S2, EIF3H, EIF4A1, FAM162A, FDFT1, FGB, FGG, FTH1, GAPDH, GOT2, H3P6, HINT1, HMGB1, HNRNPA1P10, HSPB1, HUWE1, IFI27, IFI44L, IFITM3, ISG15, KRT18, KRT8,
LAPTM4A, LCN2, LDHA, LDHB, LY96, MMP7, MRPL15, MRPL49, MRPL51, MRPS17, MRPS21, MT-CO1, MT-CO2, MT2A, NAA20, NACA, NAPSA, NDUFA9, NFKBIA, NNMT, NOP10, NPC2, PABPC1, PABPC3, PDZK1IP1,
PEA15, PI3, PLAAT4, PMCH, PPIA, PRDX1, PRMT1, PRSS3, PSMA5, PSMA6, PSMB10, PSMB3, PSMB8, PSMD8, PSME1, PTENP1, PTGES2, RAB5IF, RACK1, RIPK2, RPL10A, RPL12, RPL13, RPL13A, RPL17,
RPL18AP3, RPL19, RPL21, RPL22, RPL23A, RPL24, RPL29, RPL3, RPL32, RPL34, RPL35A, RPL36A, RPL37A, RPL4, RPL41, RPL7A, RPL8, RPL9, RPLP0, RPS12, RPS14, RPS15, RPS17, RPS18, RPS19,
RPS21, RPS23, RPS24, RPS29, RPS3, RPS3A, RPS4X, RPS6, RPS7, RPSA, S100A10, S100A6, S100A7, S100A8, S100A9, SAA2, SEC61G, SERPINA3, SERPINB3, SERPINB4, SGK1, SLC25A5, SNRPD2, SPINK1, SPP1,
SQOR, STEAP1, TCN1, TMED10, TMSB10, TNIP3, TPT1, TSPAN1, TSPAN8, TUBA1B, TUBA1C, UBA52, UBB, UBC, UCA1, VDAC2, XDH, YBX1, YIF1A
